Gata2 Dispensable Hemogenic Endothelial-To-Hematopoietic GSE102767 2
Homo sapiens, Enrichr library RNAseq Automatic GEO Signatures Human

Study: GSE102767
Set type: genes differentially expressed between conditions of a GEO RNA-seq study

Up-regulated or higher (250):
FMNL2, ABTB2, GAS2L3, DENND2B, FZD4, GJA4, PIK3C2B, TMEM255B, STARD13, DOCK6, NRP1, APBB2, CD93, TP53INP1, DCLK2, KCNC4, SETBP1, CA2, MYORG, TMEM65, PDP1, ARRDC3, COL15A1, RNASE1, RAPH1,
PRSS23, SLC45A4, ITPKB, FAM107B, ADAMTS4, GOLGA6L9, LAMA4, NOTCH4, AHR, XKR4, TNFRSF1B, TSC22D3, ARHGAP28, IVNS1ABP, TNFAIP3, OIT3, CCDC85C, ATP8B1, GASK1B, DENND11, SHE, TGFBR3, PARP14, RAPGEF1, RGS3,
TGFBR2, GNA14, LIMCH1, MAST4, EFCAB14, RFX8, THSD1, IFIT3, AFAP1L1, TMEM204, EFNB2, FCGRT, CTNNBIP1, CD302, CREG2, RAPGEF5, SH3TC1, GIMAP5, PFN1P2, MYO1E, DENND3, SELE, ESM1, PALD1, STC1,
TSPAN13, RBMS2, TSPAN18, SLFN5, PLD1, A2M, NEDD9, ARHGAP29, TCF7L1, RHOJ, FILIP1, TRIM22, TNFSF10, ABCA5, SOX5, OAZ2, ITGA1, CD9, CD59, LIFR, TBXA2R, IGF2, CXCR4, UNC5B, ADGRL4,
MMP15, CPEB2, SLC25A29, SELENOP, SEC14L1, CSGALNACT1, DOCK4, GRB10, LPAR6, KIAA1217, EMCN, AC008522.1, PDGFD, GCH1, TRIM47, ELK4, PGM2L1, SCHIP1, CRYBG3, CPNE2, PRKCH, TJP1, DEGS1, FAM219A, KLF7,
CDH13, PCDH1, NDST1, PREX2, TCIM, BMP4, ARHGEF15, PLPP3, NRARP, PRND, GIMAP8, PLEKHG1, TNK2, PCDHA10, HECA, VWF, TP53INP2, PLEKHA1, FGF12, CARD8, HSPB8, LIPA, TRIM2, AFF1, TANC2,
AGFG2, RAB3D, CEACAM21, RNF144A, NMRK1, FAM241A, ERRFI1, NT5E, PIEZO2, PBX2, FCN3, HEY1, ATP2B4, CHST15, KITLG, KL, HBEGF, PODXL, DOCK9, DDX60, ANGPT2, RBM24, KLHL3, FLT1, USP31,
ZDHHC14, KCNJ2, RPS6KA2, PDZD2, LRRC8C, RAPGEF2, APH1B, CAMSAP2, ADGRF5, ATXN1, DGKH, DDX60L, GSN, PRCP, HSPG2, OAS3, ADAMTS1, GIMAP4, FAM124B, PLAU, PREX1, CLEC14A, OSBPL10, GRK5, PLCL1,
PLK2, WWTR1, LNPEP, DNAAF9, ADGRL2, B2M, FOXC1, ARHGAP26, OPN5, SEL1L3, SLC46A3, F11R, ZDHHC21, TMOD2, NID2, NHERF2, CDCA7L, SEMA3G, ICOSLG, IGFBP5, KLF6, BCL6B, ADAM12, ABCA1, GOLGA6L5P,
SFXN3, MECOM, SEMA6B, LPL, PCDH12, PRUNE2, MRI1, MYO6, SOX17, APOLD1, DIPK2B, CSF2RB, ZFP36L2, NFIB, RASSF2, HIP1R, MX1, MEF2C, LFNG, SAMHD1, SEMA6A, DTX3L, NHLRC3, DLL4, EHD4

Down-regulated or lower (250):
BZW1P2 KCNH2 SNRPE MT2A CENPV SH3BP1 SLC1A5 SORD EMX1 CDKN3 SVEP1 PCNA UBE2S NME1 TAL1 U2AF2 CENPF RUVBL1 H2AX CDK4 KIF2C EGR1 ABCB6 ID2 NME2
GMNN NTRK1 MCM6 EEF1A2 CDC20 UQCC5 RFC2 GLA GARS1 SAMSN1 UXT POLE LIAS GRAP2 AC244489.1 MYBL2 JAKMIP1 GINS2 ADAMTS3 GCSH SRP9P1 EXO1 ODC1 PRKCD MYRF
RPS6 POLA1 NEFH MCM3 GCDH MND1 PARK7 AXL EIF4EP2 NDUFS6 LYL1 BRCA1 IGSF9B VPS25 HSPA9 ISM1 CENPW RPS13 PSMG1 ATP2A3 TWNK CFAP45 LSM3 LDHA AC090094.1
RAD54L PCYT1B TOMM40 CACYBPP2 COQ3 NUP37 CDH11 LOC102724560 SRSF7 GEMIN4 PFDN2 AKAP19 PANX1 CCDC80 MYC USP16 PSMA3 CNN1 TAGLN EIF3CL GATA2 PCLAF LRRN2 UTP14A LSM12P1
CDH4 MYLK3 ITGA3 KIF18A PKMYT1 PSAT1 EXOSC4 CENPB TLR4 FZD5 PRMT1 PTTG1 RUVBL2 FEN1 TPI1 MKKS PSTPIP2 CKS2 IARS1 SPAG5 SRXN1 MRM1 TSR1 XPO5 TICRR
TSPYL2 GATA6 PSRC1 CCDC12 CES1 MTHFD1L RP11-574K11.31 FBL PSMC1P1 FGFBP3 SLC16A3 HNRNPA3P6 NKD1 TIMM13 TRHDE EME1 SNRPF AP000275.65 RPL37A TYMS SF3B4 C22orf46P HDDC2 RPL35 AC016739.2
DUS3L NPIPA8 PLEKHA6 CARD9 ASIC4 C19orf48P CDC25C PPIF PLEKHA4 CYCS NASP COX8A EEF1B2 CBFA2T3 ATIC HAUS8 BEX1 AHSA1 CARMIL1 MT1X MPP1 NHP2 PKDCC DDX49 HDGF
CTSV MAGOH HCN1 IPO4 CBS ABC7-42404400C24.1 MRPL3 ADRA2A MCM7 RP11-2C24.9 CYB561 TNFAIP8 NUP35 RP11-64B16.2 NAE1 G6PD GFI1 DACH1 BTK SEM1 CKB SLC6A9 LARS1 SLC7A5 AC068134.10
DLAT RP11-140L24.4 MIDEAS RP5-1052I5.2 RP11-474G23.1 SLIRP ATP5MJ UQCRH SRM E2F1 PDF PPP5C EZH2 NDUFA6 HMGA1 SNRPG DKC1 NUDT1 FLNC GSE1 HSPE1 NTS SCLY C1QBP NOP16
PFKP PRKAB1 RP11-15K19.2 TOMM5 UNC5C BRIX1 EIF1AXP1 MLH1 TRMT10C MCM5 RNASEH2A NDUFB3 EBNA1BP2 RP11-424C20.2 TIMM10 CASZ1 MTHFD2 PRR9 MCM2 BMPER KIFC3 RHAG CDCA2 RPS16 PARD3
